PLK1 knockdown 96h PC3
Homo sapiens, Enrichr library L1000 Kinase and GPCR Perturbations

Set type: genes differentially expressed after knockdown, knockout, mutation or overexpression of the named gene
Resource: https://clue.io/

Up-regulated or higher (300):
NPC1L1, TARS1, PPEF2, MYBBP1A, BPNT1, CDON, NR5A1, TTC22, MUSK, KIF25-AS1, UMPS, CRYBA2, KCNK7, GLRA1, TEX12, SYCE1L, CDX4, SGCD, HR44, ZNF780B, ZNF440, ZNF549, EPB41L4A-DT, LOC100131298, LOC389906,
MGC4859, AGRP, PMCHL1, DHX34, DOCK5, DBF4B, MAP2K7, RFPL1, PCDHB8, ST8SIA3, TBX5, KRT32, ZNF674, GPR4, INSL3, AKT2, ATG10, RNF17, ZFP69B, PPIA, MTNR1B, KRTAP4-7, MBD2, DNAJC28, TOP3A,
PCDH11Y, OR2F2, GPR176, DRD1, TULP2, RBM22, EPB41L4A, OR2H1, NPHP1, H1-6, H2BC14, PABPC1, EXOSC2, ZNF407, TEX41, LOC729164, HIVEP3, SEC14L4, CHAT, POMP, PYGO1, DRD3, HCN4, TUB, MYO7B,
HESX1, FLJ13224, OR2J3, CEACAM3, RGS14, CEACAM4, ABCC9, SH3GL1, RELA, GRID2, MS4A2, PRO2964, FAM13C, OPN1SW, LOC100287483, GFRA2, SCN7A, PITPNM3, ZXDB, RBM28, GTF3A, SSX5, HCG4, RBFA, MGC13053,
SH2D3A, GH2, GCK, EEA1, PPY2P, MFAP3, RPL17, SETD2, UBE2G2, BTF3, PHACTR1, SLIT3, UNC93A, TRIM46, USP22, A4GNT, GAD2, SPACA1, KIR2DL4, KCNH6, ZNF614, PCDH11X, LLPH, BAIAP2L2, ARHGAP28,
EFCC1, GRIK3, RIN3, PPP4R2, FBXO4, SLC9A3, ZNF770, RPL13A, KIR2DL3, TAS2R7, RSL1D1, PHF14, IGLV6-57, PCDHGA1, ZNF749, IL17A, CHML, CNOT3, FN3K, H2BC11, IFNA8, CAPN15, RMND5A, FBXW10B, THPO,
IMPG1, RAN, ABCF1, MC3R, OR2S2, DRD2, FBXL18, B3GALT5, AVPR1A, TPT1, NOP2, GDF11, GJA9, TRPC5, PKD2L2, ZKSCAN8, XCR1, H4C8, EDA, APEX1, TRPM1, FCGR1A, MGAT5, NOC2L, PTH,
ADGRE3, PDE5A, SH2D3C, HCRTR2, RCVRN, INTS15, HS3ST3B1, ADAMTS12, SLC28A2, RPS3A, LOC100130354, WSCD2, KRT35, CHMP4A, OR10H2, PCDHGB5, TEX10, HTR4, CD63, AP4E1, EXO5, PIK3CD, AKAP5, AK2, SMG7-AS1,
TSR1, ZPR1P1, C5AR2, COL19A1, MAGIX, LILRP2, RPS2P45, H4C7, DOP1B, SLC4A10, MYO3A, DSTYK, USP27X, OR7E24, MIP, NOX3, H4C4, LATS1, TYMS, LCOR, PCDHGA11, TRMT44, HARS1, RARS2, OR2B6,
EEF2, GCM2, OR7C1, ICOSLG, SHOX, SPMAP2, PPP4R4, LZTS1, PTPRJ, FZD9, CBL, CRYBG2, RECQL5, CCNK, FSTL4, CHRND, YWHAH-AS1, MATN1, ZNF157, OTUD4, GPR31, IL23A, SLC66A3, ZNF335, MCF2L2,
TAS2R3, PDE6C, RIMS2, PDCD11, TEP1, H2BC17, OPRM1, CHRNB3, RPL7, FAM135A, ZNF460, NPBWR2, ZSWIM1, LILRA1, GPR6, IL3, CYSLTR1, WIZ, GCNT4, RUNX2, GALR1, EXOC7, CHRNB4, GNAT2, GRIN1,
MTMR7, UTF1, INSL6, NAG18, CLCA3P, DOT1L, RUNX1, SENP3, ETF1, RAB9BP1, KLHL18, CLK3, LHCGR, ITGB1, SNX16, NPVF, PDE11A, EEF1B2, TIGD6, ATP4B, PCDHGC3, SSTR1, OR11A1, PAPOLB, PRDM5

Down-regulated or lower (299):
TMCO1, ACSM1, RPA2, GLP1R, FGF23, DUSP4, L3MBTL1, NDUFAF5, GDAP2, NTN3, DAB1, FAM224A, CCDC33, CYP2U1, DNAH7, NIPSNAP1, IFT25, ADAM20, RHO, VPS16, GPR37L1, ACAD10, MSL3, RPS6, ANK1,
PHYH, ADRB3, BBS9, APBB1, CLASP2, CHD9, TMUB2, PDK3, ST7L, RFX3, PCDHA2, CPLANE1, RPL3, VRK3, DHRS7, MAGEC3, GDAP1L1, CEP112, TECR, RHAG, NF1, PRKCG, ZNF277, TSC22D4, HTR6,
MT2A, MS4A5, OR3A2, FOXP3, SLC41A3, NYX, KRT3, PSPN, MAGEB3, DUS2, MAP2K6, TTC38, PAOX, ULK4, LIMK1, TRPV6, SEMA4G, SLC66A1, NRF1, PTGER3, TRIM15, CSF1, SLC17A4, ABCA7, SLC19A4P,
KYAT1, AP1B1, RPS8, PLA2G2D, TMLHE, UBQLN3, CASR, HAUS5, DZIP1, ARID3B, UNC119, EPOR, RND2, APC, SLC34A1, UCP3, GJB1, ID2B, LTB4R2, RAB40AL, ZNF324B, PRKACG, FLJ11710, PHTF1, ROM1,
ADH5, IFT27, S1PR2, KPNA5, TNRC6B, LDHC, C1QL1, DNAH6, CYLC2, SLC5A2, QTMAN, YIPF1, IRS4, VASH1, VPS13A, FKBP6, DELEC1, SSNA1, DLEC1, TUT1, ELAVL3, PHF8, CFAP74, MKRN2, MAU2,
PDCL, ACADS, PRY, CYP2A13, PCNX2, CDK13, IQCK, HUNK, ZBBX, TRADD, DCLK2, HOXA2, BTN2A3P, NR6A1, ASIC2, COX5B, SLC6A16, CADM4, GRIP2, MAP1A, ANXA7, RPGRIP1, ANKS1B, AP4S1, RGS6,
MAK, UROD, FLT1, SLC15A1, DNAI2, SLC22A6, ZNF286A, AKAP3, CCHCR1, IGSF9B, CAT, CEP41, HROB, ZFP64, PGK2, RNF186, ALX3, DNAJC4, DMC1, EIPR1, CETN1, TANK, PHLPP2, TRPC1, ZWINT,
MXD3, TTTY2, RO60, GJC2, AFF2, HTT, CXCR3, CRYGD, MIA2, FOXE3, ZFR2, EBF2, BCO1, RAB28, SPDEF, GEMIN7, KEL, ABCB6, GTF3C3, PDE3A, CAST, IPO9, ATP2B3, TMC7, SYNRG,
ELOVL5, ASB1, ZIC4, SCAND2P, PKLR, TCL6, DNAH9, TBC1D22A, ZFTRAF1, DNAI7, CFAP46, PLA2R1, DNAI1, SPAG8, HGC6.3, PRKN, C14orf93, PREX2, DDX24, TMEM231, LHX5, HYDIN, RPGR, C13ORF41, CNGB1,
H2BC13, PRODH2, RBP3, LINC02249, ACSL3, ANKRD26, AGTPBP1, SHCBP1L, DBI, TRAK2, ATR, MON2, APC2, DTNB, ADGRD2, PLCH2, EPHB4, SIX5, GYPE, ECHS1, ENPP4, OR2H2, AQP7, FANCC, SPINT3,
ZNF821, AMN, MVK, SNTB2, TEKT2, SIRT3, SPA17, KLK15, KLF17P1, SHBG, ABCD4, TMEM63A, KRT38, MYL10, CROCCP3, SREBF2, QSER1, AMOT, DNAI4, E2F3, MBOAT7, KCTD2, FAM182A, RBM17, DGCR5,
TAFAZZIN, TNKS, EFCAB11, TUBB7P, IFNA6, RIBC2, PAX4, ZNF839, DNAJC16, TMEM260, ONECUT1, ZNF484, MED9, CFAP410, OR1D2, IL18BP, POU3F1, MSRB2, GFM1, USP33, CNPY4, ZMYND10, PRX, CLXN
